# CPC005 A375 24H-metixene hydrochloride-10.0

Organism: Homo sapiens
Source: Enrichr library LINCS L1000 Chem Pert
Set type: genes differentially expressed after treatment with a drug or compound
Resource: https://clue.io/

Up-regulated or higher (37):
- ALDH1A3 (aldehyde dehydrogenase 1 family member A3)
- ARHGAP28 (Rho GTPase activating protein 28)
- CDK10 (cyclin dependent kinase 10)
- PPP2R2D (protein phosphatase 2 regulatory subunit Bdelta)
- BRCA2 (BRCA2 DNA repair associated)
- RAB27A (RAB27A, member RAS oncogene family)
- ASGR2 (asialoglycoprotein receptor 2)
- ST3GAL6 (ST3 beta-galactoside alpha-2,3-sialyltransferase 6)
- DR1 (down-regulator of transcription 1)
- FZD1 (frizzled class receptor 1)
- CD164 (CD164 molecule)
- IGF1R (insulin like growth factor 1 receptor)
- ALDOB (aldolase, fructose-bisphosphate B)
- ATP6V0E1 (ATPase H+ transporting V0 subunit e1)
- PMPCA (peptidase, mitochondrial processing subunit alpha)
- FAM149B1 (family with sequence similarity 149 member B1)
- ASH1L (ASH1 like histone lysine methyltransferase)
- HADHB (hydroxyacyl-CoA dehydrogenase trifunctional multienzyme complex subunit beta)
- ECEL1 (endothelin converting enzyme like 1)
- ARHGAP35 (Rho GTPase activating protein 35)
- CEP57 (centrosomal protein 57)
- ARID4B (AT-rich interaction domain 4B)
- CACYBP (calcyclin binding protein)
- ADIPOR2 (adiponectin receptor 2)
- BAZ2A (bromodomain adjacent to zinc finger domain 2A)
- DHRS12 (dehydrogenase/reductase 12)
- GAPDH (glyceraldehyde-3-phosphate dehydrogenase)
- APOC4 (apolipoprotein C4)
- VPS26C (VPS26 endosomal protein sorting factor C)
- RAB11B (RAB11B, member RAS oncogene family)
- MKNK1 (MAPK interacting serine/threonine kinase 1)
- NOTCH1 (notch receptor 1)
- TNFAIP8 (TNF alpha induced protein 8)
- MYO1F (myosin IF)
- CYP3A43 (cytochrome P450 family 3 subfamily A member 43)
- HMG20B (high mobility group 20B)
- TENT4A (terminal nucleotidyltransferase 4A)

Down-regulated or lower (40):
- DARS1 (aspartyl-tRNA synthetase 1)
- ANO10 (anoctamin 10)
- GALR2 (galanin receptor 2)
- NRIP2 (nuclear receptor interacting protein 2)
- IGSF3 (immunoglobulin superfamily member 3)
- RAMP2 (receptor activity modifying protein 2)
- OGT (O-linked N-acetylglucosamine (GlcNAc) transferase)
- ERG (ETS transcription factor ERG)
- FGFR3 (fibroblast growth factor receptor 3)
- ACRV1 (acrosomal vesicle protein 1)
- DOCK6 (dedicator of cytokinesis 6)
- KEAP1 (kelch like ECH associated protein 1)
- DRD1 (dopamine receptor D1)
- KCND3 (potassium voltage-gated channel subfamily D member 3)
- GNAT1 (G protein subunit alpha transducin 1)
- AP2B1 (adaptor related protein complex 2 subunit beta 1)
- ATP6V1D (ATPase H+ transporting V1 subunit D)
- NRIP3 (nuclear receptor interacting protein 3)
- ZNHIT2 (zinc finger HIT-type containing 2)
- ARMH3 (armadillo like helical domain containing 3)
- PCBD1 (pterin-4 alpha-carbinolamine dehydratase 1)
- PREPL (prolyl endopeptidase like)
- WASHC3 (WASH complex subunit 3)
- RPS6KB1 (ribosomal protein S6 kinase B1)
- GRM8 (glutamate metabotropic receptor 8)
- EPB41L1 (erythrocyte membrane protein band 4.1 like 1)
- ASAP2 (ArfGAP with SH3 domain, ankyrin repeat and PH domain 2)
- CBX8 (chromobox 8)
- OR7A5 (olfactory receptor family 7 subfamily A member 5)
- NRP1 (neuropilin 1)
- GJB3 (gap junction protein beta 3)
- ITCH (itchy E3 ubiquitin protein ligase)
- PGGT1B (protein geranylgeranyltransferase type I subunit beta)
- CHCHD7 (coiled-coil-helix-coiled-coil-helix domain containing 7)
- PGAM1 (phosphoglycerate mutase 1)
- DUSP7 (dual specificity phosphatase 7)
- ZXDC (ZXD family zinc finger C)
- ZXDB (zinc finger X-linked duplicated B)
- CDC27 (cell division cycle 27)
- ZNF783 (zinc finger protein 783)
